Organism: Homo sapiens
Source: Enrichr library RNAseq Automatic GEO Signatures Human
Set type: genes differentially expressed between conditions of a GEO RNA-seq study

Up-regulated or higher (250):
SMIM3, PBX3, PAPLN, DTHD1, UBE2D1, NPNT, LIMS1, BIK, CBFB, MIB1, NDRG1, TENM4, IGF1R, GNB4, RCAN1, HIVEP2, SDHAP2, CKS1B, PLAU, FMN1, BAG5, MBNL1, USP12, GLI3, PPP1CB,
OSBPL8, BCRP2, PRIMA1, VEZF1, DCAF12, YY1, ATL3, C1orf21, NRARP, ZFP36L1, EMP1, GAS1, LAMP5, PPP2R2B, SPOPL, MOB4, LUM, UBTD2, STARD4, UBE2Q2, PROS1, P4HA3, GPX1, CD109, COPZ2,
C2orf69, MPP7, HSBP1, CNIH2, EEF2K, GPCPD1, ARHGAP28, LMAN1, SERTAD4, B4GALT5, ZFP36L2, KRABD5, LYLDT1, UBE2E3, PPP3CC, VWC2, BAIAP2L1, TNIK, DCAF6, HNRNPA1P26, CAPN2, ARRDC3, WDR45B, CRK, RAB21,
GNG12, AC074141.1, C1orf198, CERCAM, EXOC5, MAP3K13, SAP30L, EIF4E3, ZDHHC20, GOLGA7B, DENND6A, RARA, ANKRD33B, BRI3, CAVIN1, MAFK, MSL1, CD300E, EIF1AX, RNF144B, SLC25A16, CAV2, TTL, TMEM65, LRP4,
C18orf32, PCSK9, FAM107B, MBNL2, PPP3CA, TMEM243, PPP1R3C, MAP3K3, NOTUM, ITGAV, ORMDL3, ITGB3BP, MN1, NEIL2, DGCR6, CGNL1, CARNMT1, WDR37, FZD1, LTBP2, IDI1, ASAH2B, FNDC4, SORD2P, DAP,
ALKBH5, LEPROT, SNTB1, SLC35F2, CYTH1, PPP4R2, DCUN1D2, ANKRD6, DBX2, ARHGEF12, CACNB4, PTP4A2, CXADR, CAMK2D, KCTD20, NAA30, RALA, AC005682.6, CMPK1, TIGD5, CMC2, FAR1, MAN1A1, ENTREP1, LDAF1,
HSBP1L1, ISM1, PI4K2B, TIFA, CCSAP, ARPP19, SATB1, GTF2IRD1P1, SETBP1, SLC25A43, SETD9, SAV1, SLC9A4, PRSS23, DYNLT3, CDC42SE2, PDGFC, MIMS1, ADGRL3, ANO1, LRRC4, BHLHE22, NREP, LHFPL2, PXDC1,
PPP1R14C, SH3BP4, RRM2B, DEXI, RP11-437B10.1, RP11-761N21.2, SUSD6, SELENOW, CDR2, MRPL23, RBSN, RAP2B, CASP7, CD47, EGLN1, TMEM217, GNB1, MOB1A, MDFIC, LAMP3, PCGF5, MFHAS1, RAB4A, RASSF1, NPM1P25,
SNX18, RP11-82H13.2, LRRC15, RAB14, FZD7, MID1, NEBL, TGFBR1, SPTSSA, FGFR1OP2, ST6GALNAC6, TSPAN5, YAF2, MARCKS, PPP3R1, TCF7L1, CSPG4, LNX2, LYPLA1, ZFYVE21, MOB3C, GATM, TNIP2, TNFSF12-TNFSF13, RP11-3J10.7,
ATXN1, SCN4B, MAGI3, TPD52, ALCAM, RP3-337H4.6, NDFIP2, ZBTB4, CTDSPL, TTC9, AIDA, MSI2, KDSR, PLEKHA1, PAFAH1B2, MAL, QKI, SNX24, KRAS, ZBTB44, ANKEF1, TMEM64, FAM231D, CYB5R3, C19orf12

Down-regulated or lower (250):
SLC25A3, EIF3D, IGHA2, IFT81, DDB1, ARSF, PRDX1, GAPDH, AHRR, BCAM, HIGD1AP1, CYP1B1, ANO10, ALOXE3, RP11-548K23.11, ALDH3A1, TKT, INA, CYP4F12, FH, GPX2, ALPL, IFI30, NUP107, EIF3I,
PSMD1, EIF3M, HEPACAM2, CYP1A1, RP11-244H3.4, PRMT7, SERPINB13, H3P6, HEATR5A, SCARB1, PSMC2, MAN2C1, NPTX2, IARS1, MMP17, CHRNB4, GDPD3, NUP88, TALDO1, TLL1, GSDMA, DARS2, ACOT13, ELOVL1, CLIP4,
RGPD8, SLC60A2, ATP5F1A, VRK2, ETFDH, APEH, GTF3C3, BAIAP2, ETV4, GART, NFE2L2, THNSL1, HSD17B4, NIT2, CDC42EP2, ACP6, RP11-443P15.2, ODC1, ABO, SRP54, TXNRD1, SLC3A2, RFT1, ACADVL, HSPE1-MOB4,
KRT2, ANAPC1, GBE1, DDX1, ATP13A1, FCHO1, MAD1L1, OR7E28P, CYB561A3, ME1, EEF1A1P5, ADAM12, IMMT, LCE2D, NUDT2, CEP97, HRNR, TBL3, ABCB6, MOCS1, RALGAPA2, LCE6A, XRCC6, UBQLN2, GIMAP4,
UBA1, PDHB, MTHFD1, FTL, SCML2, LTA4H, ELP1, PIR, RTTN, SEMA5B, CYP4F3, IDH3G, KLRG2, FAIM2, IL37, PSORS1C2, NRDC, UCHL1, RFWD3, NBAS, BIVM-ERCC5, PSMA5, ABCC1, ERCC6, KARS1,
ASL, CWC27, EDC3, VPS11, LCE2B, PSMB7, TPRXL, CTNNA1, UGT1A6, ZW10, NEMF, UGT1A1, AC004556.1, NQO2, ASGR1, AKR1B1, VARS1, CTNNBL1, AKR1C2, RUVBL1, DISP1, PLA2G4B, CCT7, EXOSC10, GTF2H2B,
RNF214, AKR1C3, EPHX1, SMG8, OXA1L, SLC7A5, TIPARP, MLYCD, CTC1, PITPNM1, SLC25A20, TDP2, SAMM50, DHX15, ZNF214, PI4KA, NCF1C, CCNH, NARS1, COX7C, PRPF6, JPH4, TANC1, CYB561D2, COPG2,
COPB2, ANO8, EIF3K, RHCE, AARS1, INO80B-WBP1, UGT1A8, HEATR1, CPT1A, RP3-382I10.7, TMEM138, RARS1, ZC3H14, ADORA3, UGT1A7, TOGARAM2, DHX57, MTOR, TRAP1, ATP5MC2, USP5, CPT2, SLC67A1, AATF, NUP133,
NDUFA10, ATP6V1H, RP11-603J24.9, LARS1, PLPP1, EXOC3L2, ABCB7, CES1, SLC4A11, SIPA1L2, GVINP1, KLF5, AC090094.1, SLC8A2, IPO4, GALNT4, LY75-CD302, ATP10B, UNC45A, LSP1, L1CAM, CPSF3, SKIC2, LCE2A, AC096949.1,
EIF2A, IMPDH2, TMEM120B, STT3A, KRT9, RP11-561B11.2, MOCOS, ASPA, TSSC2, LDHB, GAK, SLC27A2, EPRS1, HARS1, ADH7, ATP5F1B, PLA2G4F, IFT27, ENO1P4, TGM3, MSH3, NQO1, STK11IP, NPTX1, SRP9P1

Gene list: Masticatory Assigns Cyp1B1 Smokers GSE136262 1
Study: GSE136262
